Organism: Homo sapiens
Source: Harmonizome dataset CMAP Signatures of Differentially Expressed Genes for Small Molecules
Set type: small molecule perturbation
Association: gene-small molecule associations by differential expression of gene following small molecule perturbation
Measurement: gene expression by microarray

Increased expression (100):
A4GALT AAGAB ACTL8 AKAP11 ALOX15 AP3D1 APC ASAP3 ATN1 BCL11A BET1L BMP1 BTF3P11 C11orf16 C22orf46P CARD14 CCDC57 CFLAR CHST11 COL1A1 COL9A3 CRY2 CTSZ CUL7 CYP2C9
CYP2E1 DCAF1 DDR1-DT DSTYK DUSP13B EHD1 EXOSC1 FBLN1 FBXL7 FGFBP1 FGL1 FKRP FMO5 FRMD4A GRIP2 GRK2 GSK3A HIC2 HOXA4 IFT54 KANSL1L KIF1C LIN7A LOC399491 LPIN2
LRCH4 LRRFIP1 LSS MAP2K7 MAPK7 MDM4 MED15 MED18 MMP16 MST1 MUC5AC NF1 NFRKB NFX1 NPTX1 NR6A1 NT5M OSGIN2 PARD6B PAX5 PIGO PLEKHF1 PMS2P2 PRKAR1B QKI
RAB6A RBM26 RGS19 RHEB RIMS3 RTEL1 SCG2 SETD1A SH3BP2 SLAMF7 SPON1 STMN3 SVIL TIMM50 TMEM209 TMPRSS2 TMT1A TRA2A TSC22D4 ULBP2 VAMP1 XRCC2 ZNF286A ZNF287 ZNF492

Decreased expression (99):
ABCC4, ACP3, ADM, AFAP1, ATAD2B, AUTS2, B3GNT3, BHLHE41, BMP15, CACNA2D2, CAPN5, CATSPERZ, CCDC25, CCDC88C, CD302, CDON, CEL, CHKB, CTSF, CXXC4, CYP26A1, DHRS3, DUSP8, EDEM1, ERN2,
ETNK2, FAM169A, FAM184A, FARP2, FBXW12, FER, GABRB2, GATA4, GDAP1, GNG4, GRB7, H2AC18, HCAR3, HERC5, HP1BP3, INCENP, INO80D, INPP1, IRF2BP1, KLF13, LAX1, LINC03124, LOC730101, LRP2, MAP3K3,
MGC12488, MMP2, MRPL41, MRPL52, MUC3B, NCALD, NT5DC3, OLFML2A, OPA3, OVGP1, PAIP2B, PIGL, PLEKHG6, PPFIBP1, PROS1, PRSS53, RGL1, RHBG, RHPN1-AS1, SAYSD1, SCHIP1, SCML2, SCN1B, SECTM1, SIRT6,
SKI, SLC17A2, SLC20A2, SLC26A2, SLC27A6, SMR3A, SNTA1, SPINK4, SPINK5, STEAP1, STEAP4, STON1, STRA6, SYCP2, TDRD1, TENT5C, TLR5, TMEM212, TMEM53, TNS2, TUBA3C, TUT1, UPK2, ZSCAN26

Gene list: indoprofen-4832
